Organism: Homo sapiens
Source: Enrichr library Drug Perturbations from GEO
Set type: genes differentially expressed after treatment with a drug or compound
Resource: http://www.ncbi.nlm.nih.gov/geo/

Up-regulated or higher (394):
SLC27A3, FAM225A, RTL5, PI4K2B, RHOB, APOL6, LY6E, USP18, FCGR1BP, IL1B, PDHX, LMNB1, CKS2, ARL5B, ZNRF2, FCGR3A, HERC6, ACP2, VSIG10L, PARP12, CTSLP8, CCR5, STAC3, CDKN1A, TOR1B,
PTGS2, FBXO6, TTC7B, APOBEC3A, SP110, CXCL3, RRAS, IFITM2, HMMR, HP, THBD, MAFB, IFIH1, PGAP1, HOXA1, EGR2, UBE2L6, JUN, FAS, BLVRA, LAMP3, JUP, CD38, CHMP5, PRMT2IP,
NFKBIZ, NLRP3, CMTR1, TDRD7, MYOF, CCRL2, NDN, CCNB1, CLIC2, TMT1B, NMI, PLSCR1, HSPA6, TRIM38, OAS1, NRIP1, TCN2, GPR35, LILRB1, IFI44, MAP3K7CL, IFIT2, AIM2, EIF2AK2, BUB1B,
GBP1P1, RUMY4, STAP1, FCGR2C, MTSS1, LOC158402, TMTC1, CCL20, CBR1, ATP2B1-AS1, JAK2, TPX2, IFIT3, NEXN, TYMP, FCGR3B, KDM7A, TYMS, FFAR2, PARP9, DISC1, ZBTB21, PPP1R15A, CTSL, BCL2A1,
ST3GAL5, PLAC8, SPHK1, SAMD9L, IDO1, AXL, OAS2, OASL, SCARB2, PNPT1, XAF1, CCL7, IRF9, IFIT1, H2BC21, MAFF, PLAGL2, IFI35, FRMD3, PHACTR2, PDGFRB, KLF10, KIF4A, CDKN3, MT1HL1,
MT1H, TRIM22, CMKLR1, APOBEC3B, DDB2, ZNF702P, GMPR, SFMBT2, TAP2, H2AC19, HESX1, GMNN, E2F8, PBK, MSMO1, CXCL2, EGR1, CSRNP1, KLF11, ADAMDEC1, DLGAP5, TNF, SECTM1, C3AR1, NDC80,
SELENOI, LOC101927027, ATF3, ISG20, DUSP2, PARP14, WDFY1, GLB1L, HCAR3, CYSTM1, LAIR1, FMNL2, CARD6, PTTG1, SHCBP1, MSR1, UHRF1, LOC729810, ABI3, TLR1, MS4A4A, ZNF684, VRK2, CYP51A1, HLA-DRB3,
PFKFB3, IL15, IRF7, DEFB1, KMO, CCL4, LGALS9, NFE2L3, CDK1, RGL1, NRROS, TNFAIP6, FKBP9, IFI6, NT5C3A, CD83, MARCKS, BATF3, GBP5, MXD1, IFI44L, GTPBP2, HES4, DDX60L, SCO2,
TMEM268, H1-0, NAMPT, RSAD2, GAS6, USP30-AS1, ZBP1, MRPL42, HSPA1B, IFITM1, COXFA4L3, GNGT2, CCNA2, GBP4, GBP2, MOV10, LONRF1, LGALS3BP, FANCL, CMPK2, RRM2, SQLE, PIWIL4, SH2B2, PATL1,
ADA, TOMM40L, SAMD4A, GPR82, TRIM21, SERPINB9, JUNB, ANKRD22, TMEM255A, EGR3, ZFP36, CDC20, FPR3, PRC1, ITGA4, RAD51AP1, MT1X, SHFL, SAMD9, KIF11, DUSP1, STARD4, GPD2, UTRN, NR4A2,
IL15RA, NUSAP1, IFI27, MIR22HG, CUL1, SASH1, DTL, GCNT1, PSME2, STAT1, ID2B, GPR84, HEG1, ETV7, DRAP1, MAIP1, CALHM6, DTX3L, EPHB2, IRF1, ATP1B1, SIGLEC12, GPBAR1, SIPA1L2, IFI16,
UBE2S, E2F2, CXCL8, GNB4, CDC42EP2, FUT4, ID1, AEN, BHLHE40, PSMB9, P2RY2, LOC100132884, PML, C1QA, GBP1, LAG3, LOC100505729, ISG15, FEN1, ZWINT, FCGR1CP, RNF213, HELZ2, MX1, CCL3,
RIN2, CCR1, DUSP5, TOP2A, LOC100506831, MTHFD2, CDKN1C, IFIT5, GCH1, ADAR, KIAA1958, KIF15, HERC5, ZCCHC2, ZNFX1, PTP4A3, TRIM5, VAMP5, SLC31A2, PALM2AKAP2, ENPP2, SIGLEC1, SERPING1, TAP1, MGLL,
PCLAF, SLAMF7, RTP4, CCL8, FOS, BORA, EPS8, NCAPG, BATF2, SPC25, RIGI, SLC16A6, KCTD14, OAS3, FOSB, C1QB, ADM, KLHDC7B, INSIG1, EREG, METRNL, FPR2, APOL3, CASP7, C9orf72,
C2, OTOF, HPSE, LOC100506325, PDK4, GPR20, P2RY6, MASTL, KDM1B, SERPINB9P1, TCF7L2, CEP55, MT2A, PIK3AP1, RASGEF1B, TLR7, TNFSF10, DDX60, SNORA28, GPR18, IFITM3, RBBP8, C1QC, MX2, LAP3,
PTX3, DHX58, SLFN5, G0S2, PPM1K, CASP5, CXCL11, EPSTI1, P2RY12, CCL2, BST2, HSH2D, TMEM51, SPATS2L, STAT2, WARS1, LOC100505584, MELK, CXCL10

Down-regulated or lower (206):
ZBTB16, GZMK, LY9, LOC100506922, LOC100505956, NT5DC1, LOC100507376, HCG11, CLEC1B, PDIK1L, CD3D, PKIA, SLC26A11, LOC100132352, CNIH1, C12orf57, OLIG1, CYB5D2, TCF7, LINC00623, AGL, RPS23, SPARC, BRI3BP, CRIP1,
EIF4B, NLRC3, IL18, RPL15, PROK2, FAIM, CD2, ZNF395, SWI5, NELL2, ZNF767P, SELENOM, PCSK5, DDX11L2, APEX1, EIF2D, BEX3, IL18RAP, PF4, GAPDHP62, TUBB1, SPHAR, SNURF, CD160, EMBP1,
FGFBP2, PTRHD1, PDLIM1, VIPR1, ITM2A, RPS4XP6, LRRC37A2, PALLD, JAKMIP1, CPNE2, RPL3, SH3BGRL2, RPS10, NLRP12, IL7R, TREML1, GNG11, CYBRD1, MEGF6, NRGN, KRT10, VNN1, CXXC5, HNRNPU, GPX3,
LOC100128737, EEF1B2, LINC00294, PLEKHA1, ZFAND1, PABPC4, LDHB, AMIGO1, RAB4A, WLS, FBL, LBH, ADGRE3, MGAM, ALOX5AP, RSRP1, KLRG1, ST6GALNAC3, CD3E, SNHG19, GPRASP1, PGA4, ELOVL7, CD27, CMTM8,
CACNA2D3, ZNF329, RPL4, CAVIN2, NR3C2, LOC100507486, PRKAR2B, CD1C, SLC39A4, FCGBP, CMTM2, MAL, CLEC3B, EIF3L, FOLR3, LOC728613, ITGAE, KLRB1, SPOCK2, RPH3A, RFLNB, ZNF831, TDRD9, APTR, TRBC1,
LINC01410, TRAJ17, IL1R2, ZFP3, LY6G5C, LCK, THEMIS, ABHD14B, MRC1, ADAMTS5, APCDD1, BEX2, LOC439911, LOC101928307, NOG, RPLP0P6, LPL, EPHX1, LOC100510495, LAX1, FCRL3, PPBP, LARGE2, CPAMD8, LOC100505759,
SPATC1L, PITPNA-AS1, QARS, LOC100506948, QPCT, RPL23, LGALS12, MT-CO3, FCMR, MKKS, PF4V1, CATSPER1, BEX5, S100A12, PRKAG2-AS1, LRRN3, FCER1A, DPH5, CLUHP3, KLRC4, EEF2, VSIG4, F13A1, MYL9, AKAP19,
IRS2, LOC100129550, CRIP2, CLEC5A, TRBV7-8, LOC100507492, DANCR, LTA4H, IGHG1, PADI4, TNFSF4, CCL5, TRAC, SORL1, PPP1R14A, RPL10L, ADAM1A, ZNF514, EOMES, KLRC3, CYREN, GPR34, GGTA1P, PCYOX1, ALDH1A1,
PDE3B, TM6SF1, TRBV27, VPS51, CYP27A1, CRTAP

Gene list: Interferon beta-1a DB00060 human GSE26104 sample 3187
Study: GSE26104
